Set: 5-Fluorouracil 3385 mouse GSE1559 sample 3638
Species: Mus musculus
Database: Enrichr library Drug Perturbations from GEO
Study: GSE1559
Set type: genes differentially expressed after treatment with a drug or compound
Resource: http://www.ncbi.nlm.nih.gov/geo/

Up-regulated or higher (332):
1110004F10Rik, 2610524H06Rik, 5730408K05Rik, Abcg2, Abracl, Acaa2, Actb, Actn1, Actr2, Ahcy, Aifm1, Akr1a1, Anp32b, Anxa1, Arhgdib, Arpc2, Atf1, Atox1, Atp1b3, Atp5f1a, Atp5f1c, Atp5if1, Atp5mj, Atp5mk, Atp6v1g1,
Banf1, Brk1, Btf3, Bzw2, Calm1, Cbfb, Cbx3, Ccnb2, Cct7, Cdc7, Cdca7l, Cdk1, Cetn3, Chchd3, Chd4, Chek1, Cks1b, Cnn3, Cnpy2, Col4a1, Cops6, Cox17, Cox5b, Cox6a1, Cox6c,
Cox7a2, Cox7b, Cox7c, Crip1, Ctnnb1, Cyb5r4, Cyc1, Cyfip1, Cyp4v3, Dctpp1, Ddit4, Dek, Dnajc10, Dnajc2, Dscaml1, Dtl, Dynlrb1, E2f8, Ech1, Eci2, Ect2, Ei24, Eif3j1, Eif3k, Eif3m,
Elob, Elovl5, Emg1, Emp3, Epb41l4aos, Erdr1x, Erh, Etfa, F2r, Fbl, Fkbp1a, Fkbp2, Fmc1, G3bp1, Gapdh, Gart, Gclm, Glrx3, Gm10221, Gm11353, Gm11847, Gm12693, Gm15772, GM19286, GM19491,
GM19947, Gng5, Gpi1, Grcc10, Gtpbp4, H2ac6, H2az1, H2az2, H3f3a, Hat1, Hbb-b1, Hbb-b2, Hdgf, Hint1, Hmgb3, Hmgn1, Hmgn2-ps1, Hmgn5, Hnrnpa2b1, Hprt1, Hsd17b10, Hspd1, Hspe1, Hypk, Iqgap1,
Irak1, Isoc1, Itgb1, Kdelr1, Kmt5a, Krtcap2, Larp4b, Ldha, Lgals1, Lsm3, Lsm4, Lsm7, Ly6a, Macroh2a1, Mad2l1, Mbnl1, Mcm3, Mdh2, Micos10, Mki67, Morf4l1, Mrfap1, Mrpl18, Mrpl24, Mrpl35,
Mrps14, Mtdh, Mtpn, Myadm, Myl12b, Ndufa2, Ndufa5, Ndufa8, Ndufa9, Ndufab1, Ndufb2, Ndufb5, Ndufs3, Ndufs6, Nhp2, Nop10, Npm1, Nudt19, Nutf2, Ostc, Oxct1, Pabpc1, Park7, Paxbp1, Pcbd2,
Pcbp2, Pcna, Pdap1, Pdcd4, Pdk3, Pgk1, Pgm2, Pla2g12a, Plac8, Plp2, Polr2f, Polr2k, Polr2l, Pomp, Ppa1, Ppia, Ppib, Ppic, Ppid, Ppp3ca, Prdx1, Prdx4, Psat1, Psma2, Psma3,
Psma4, Psma5, Psma6, Psma7, Psmb1, Psmb10, Psmb3, Psmb4, Psmb8, Psmb9, Psmc2, Psmc6, Psmd1, Psmd14, Ptbp3, Ptges3, Qdpr, Rab26os, Rac2, Ran, Ranbp1, Rbbp4, Rbbp7, Rbm3, Rer1,
Rnaset2a, Rnf7, Romo1, Rpa3, Rpl10a, Rpl13a, Rpl18, Rpl22l1, Rpl23a, Rpl27a, Rpl28, Rpl34, Rpl37, Rpl37a, Rpl41, Rpl7a, Rpl8, Rplp0, Rplp1, Rpn2, Rps10, Rps15a, Rps16-ps2, Rps17, Rps19,
Rps23, Rps26, Rps27a, Rps27rt, Rps6, Rpsa-ps10, S100a10, S100a11, S100a6, Sdhb, Sec11a, Sec61a1, Sec61g, Selenof, Selenoh, Selenot, Sem1, Septin2, Set, Sf3b5, Sf3b6, Sfxn1, Siva1, Skp1, Slc25a39,
Slc25a4, Slc35b1, Smarcc1, Smarcd2, Smc4, Snhg1, Snhg6, Snrnp25, Snrpd2, Snrpd3, Snrpe, Snrpg, Snu13, Snx3, Socs2, Sod1, Spg21, Sprr1b, Sptssa, Srsf3, Steep1, Stmn1, Stoml2, Suclg1, Sumo3,
Tfdp1, Timm13, Timm23, Timm8a1, Tmco1, Tmem160, Tomm7, Tomm70a, Top2a, Top2b, Tpi1, Tra2b, Tspan32, Tspo, Txn1, U2af1, Ube2e1, Ube2g1, Ube2r2, Ubl5, Uqcr10, Uqcrb, Uqcrc1, Uqcrc2, Uqcrh,
Uqcrq, Xpo1, Ybx1, Ybx3, Ywhaq, Zfp207, Zfp322a

Down-regulated or lower (268):
2410002F23Rik, 4833441D16Rik, AA407107, Actg1, Adgrg1, Adgrg3, Adipor2, Ahcyl1, Ahnak, AI503316, Ammecr1l, Ankrd33b, Arf1, Arf4, Armcx2, Atp2a3, AU020206, AW549877, Becn1, Blcap, Bmi1, Brox, C79242, Cbx6, Ccnd2,
Ccnl2, Cd14, Cd164, Cd1d1, Cd1d2, Cd24a, Cd93, Cdc42, Cdc42se1, Chrnb1, Cks2, Clk1, Cnbp, Cog6, Crem, Cript, Csad, Csnk1a1, Ctdsp2, Ctla2a, Ctla2b, Ctsl, Cyp4b1, Cytip, Ddx17,
Ddx39b, Ddx5, Ddx6, Degs1, Dennd5a, Dnaaf10, Dnaja1, Dstn, Dusp1, Dynll2, Eef1a1, Eef2, Eif1, Eif4a2, Eif5, Ell, Errfi1, Etnk1, Ewsr1, Fam107b, Fbxo9, Fnbp4, Fnta, Fos, Fosb,
Fth1, Ftl1-ps2, Gabarapl1, Gabbr1, Gas5, Gbp3, Gdi1, Gm10845, GM19558, Gm6570, Gm7334, Gnai3, Gnas, Gpd2, Gsk3a, Gtf2i, Gtpbp2, H2-Aa, H2-D1, H2-K1, H2-L, H2-Q7, H3f3b, Hnrnph1, Hnrnph3,
Hspa1a, Hspa5, Hspa9, Ier2, Ifi203, Ifi211, Igf1r, Igkc, Igkv6-23, Igtp, Il17ra, Ilrun, Inppl1, Irgm2, Isca1, Itsn1, Ivns1abp, Jtb, Jun, Jund, Kctd10, Kctd12, Klf4, Klf6, Klf9,
Lamp1, Laptm5, Lats2, Lin7c, Lmo2, Lrrc58, Ly6e, Macf1, Maf1, Mapk14, Mat2a, Mbd6, Mcl1, Med20, Mef2d, Midn, Mir142hg, Myb, Mycbp2, Nbr1, Ndfip1, Ndrg1, Nfkb1, Nisch, Nr4a1,
Nr4a2, Nrip1, Nsa2, Numa1, Nup62, Odc1, Oga, Ogt, Ormdl3, P2rx4, Pcbp1, Pcx, Pdha1, Pdhb, Phf23, Phxr4, Pim1, Pisd, Plekhb2, Plgrkt, Plk2, Pnrc2, Polr2m, Ppp1r15b, Ppp1r18,
Prkar1a, Procr, Prpf6, Prpf8, Ptk2b, Ptp4a1, Ptpn1, Ptprs, Pttg1ip, Pum2, Pura, Rab5a, Rab5if, Rab6a, Rac1, Rack1, Ralbp1, Rasd1, Rela, Rgs2, Rnasek, Rnf11, Zfp36, Rnf181, Rnf19a,
Rpl10, Rpl19, Rpl21, Rpl3, Rpl5, Rpl6, Rps11, Rps18-ps6, Rps24, Rps3a1, Rps4x, Rsrp1, Sar1a, Saraf, Sat1, Scd2, Sec24c, Serpina3g, Sf3b1, Sgk1, Shisa5, Ski, Slc20a1, Slc25a36, Slc39a7,
Slc3a2, Slc50a1, Smad1, Son, Srrm1, Srsf5, Ss18, Stat5a, Sun2, Tacstd2, Tax1bp1, Tgtp1, Tia1, Tial1, Tmod3, Tnpo2, Tprg1l, Tpt1, Trafd1, Trim25, Tsc22d1, Tuba1a, Txnip, Ubap2, Ubb,
Ubp1, Ubr4, Upf3b, Use1, Vmp1, Vps4b, Wbp1l, Wdr45, Ypel3, Ywhaz, Zbtb2, Zbtb20, Zfand5, Zfp281, Zfp36l1, Zfp36l2, Zfp598, Zfp871
